tyloxapol-3074
Homo sapiens, Harmonizome dataset CMAP Signatures of Differentially Expressed Genes for Small Molecules

Set type: small molecule perturbation
Association: gene-small molecule associations by differential expression of gene following small molecule perturbation
Measurement: gene expression by microarray

Increased expression (100):
ABCB6, ACVRL1, ALDH3B2, ALOX5, ARMCX1, B4GALT1, B9D1, BIN1, CD248, CFAP45, CHST1, CNNM4, COBLL1, COL10A1, COL17A1, COL1A1, CYB561, CYP2D6, DCAF15, DDR1-DT, DGCR5, DLX4, EFNA4, EGFR, ELAVL3,
ERG, ESR1, FAM76A, FBXL7, FBXO40, FCAR, FCGR3B, FGF18, FGF4, FUBP1, GHRHR, GPC4, GRIK5, GSK3A, HABP4, HDAC6, HOXC8, HOXD11, INO80D, KCND1, KCND3, KIAA0513, KLC2, KRT85, LAMA4,
LINC00474, LZTS3, MAGOH2P, MB, MBOAT2, MCM3AP, MGAT3, MLXIPL, MPZL1, MYCT1, MYL10, MYO6, NALF1, NR2F2, NRCAM, NRF1, P2RY11, PDE8B, PDPN, PLCE1, PMS2P3, PNPLA3, PPP2R5A, PTGER1, PTMS,
RAB40A, RBMS2, RPL10, SEMA4G, SH2D3A, SHANK2, SIX3, SLAMF8, SLCO2A1, SLIT2, SMAD6, SNAPC2, SOX12, SPON1, STAT2, SULT1E1, SULT2B1, TAT, TCF3, TFAP2A, TMPRSS3, TP53AIP1, TTLL5, VSIG10, ZNF440

Decreased expression (100):
RHBDF2, MEFV, ASPSCR1, TRPS1, MRPS34, CCNT1, PES1, NT5M, TSSC4, DDX6, FKBP5, CLN6, SLC16A4, KCNMB3, CNR2, HIRA, TCTA, ENDOG, ITGA10, FEM1C, ARF5, PLTP, BAG4, PERP, IFT56,
TEC, EPHX1, HDHD3, DFFB, TLCD3A, H2BC15, GABRA2, FCGR1A, PIGT, ANKRD40, IRX5, RHBDF1, SKI, LINC00339, RFXAP, ZHX2, ITPKC, S100A12, CDADC1, SLC15A3, SIRT6, NDE1, SLC3A1, LY6E, AZU1,
FHOD1, FHL3, H4C11, MAGEH1, EXOSC1, SPINT1, PGAP4, ZDHHC11, C1orf21, PARP11, CAPN15, FGL1, IPPK, COL4A2, DDX54, RPAP1, BIK, RASSF1, ADM, RIN1, LINC00260, CHML, MCTP2, LIN7A, MTCP1,
CTSG, ZNF324, ZNF426, CHRNB1, ZNF493, DUSP2, PRAF2, PTAFR, CXCL2, EMC9, ERCC2, TMC5, RAB3IL1, TSPAN14, ADAMTS1, ERI3, KAT2A, TRPV1, KIF24, ZNF215, GPR27, ABCB4, RPP25, IDI2-AS1, COLQ
